# CPC018 A375 6H-pd 98059-10.0

Organism: Homo sapiens
Source: Enrichr library LINCS L1000 Chem Pert
Set type: genes differentially expressed after treatment with a drug or compound
Resource: https://clue.io/

Up-regulated or higher (6):
ABCF2, ADRA1A, AGL, HTR3A, OXA1L, SKIC2

Down-regulated or lower (20):
AMDHD2, AURKA, POLD4, AKIRIN2-AS1, CARMIL1, DPP3, CTNNAL1, AKR1A1, EPHA3, DKK3, APPBP2, AKT1, DTNB, CDKN2D, ARHGAP19, IL17RC, LINC01565, FAM149B1, ALDH3A1, ZNF148
